Set: RPL13A
Species: Homo sapiens
Database: Enrichr library LINCS L1000 CRISPR KO Consensus Sigs
Set type: genes differentially expressed after knockdown, knockout, mutation or overexpression of the named gene
Resource: https://maayanlab.cloud/sigcom-lincs/#/Download

Up-regulated or higher (243):
ABCG1 ABHD4 AFG2B AHCYL2 AK4 AKAP9 AKR1B10 ANKRD10 ANKRD12 ANO1 AP2B1 AREG ARHGEF2 ARMCX3 ARPP19 ASNS ATF3 ATF6 ATP6V0B AVPI1 BACH1 BCL2L13 BIRC3 BMP2 CA2
CAB39 CADM1 CASK CBLB CCDC6 CD55 CDKN1A CDV3 CEBPG CHAC1 CHP1 CITED2 CNOT4 COL15A1 COL5A2 COPA COXFA4L2 CREB3L1 CREB3L2 CSDE1 CSNK1G3 CST7 CTH CTSE CXCL10
CXCL13 CXCL2 DDIT3 DDIT4 DDX10 DEFB4A DENND1B DERL2 DHRS7 DMTF1 DNAJA3 DNAJB6 DNAJB9 DNAJC3 DNMBP DST DUSP5 E2F2 ECPAS EDEM1 EGFL6 EGR1 EGR2 EIF1AY EIF2AK3
ELF1 ELL2 ENSA ERAP2 FEM1C FKBP14 FLRT2 FNDC3A FOSB FOXF1 FOXN3 FRS2 FRY GADD45A GBP2 GFPT1 GLRX GNA13 GOLGA4 GOLGB1 GOLT1B GPATCH8 GPER1 GPR137B GPR87
GSAP GSTT1 HERPUD1 HMOX1 HOXB6 HSPA13 HSPH1 IFRD1 IGF2BP3 IL32 IL6ST INHBE INTS6 IRS2 ISCU ITK IVNS1ABP JMJD6 JTB KDM5B KDM5D KLF4 KRT17 KYNU LITAF
LYST MAP1LC3B MBNL2 MCL1 MCOLN1 MCTP2 MDM2 MEX3C MGLL MICAL2 MKNK2 MKRN1 MMP12 MPHOSPH8 MXI1 NCOA2 NFE2L2 NFIL3 NR4A2 NRBF2 NUCB2 NUPR1 OLFML2A OPN3 OXA1L
PAWR PDIA3 PELO PER1 PHLDA1 PHLDA2 PIEZO2 PIP4K2C PJA1 PJA2 PLAU PMAIP1 POLD4 PPP1R15A PRDX2 PTGER3 PTGES PTP4A1 RAB11FIP1 RAB38 RABGAP1L RABGGTB RAPGEF2 RARRES2 RASA4
RASGRP3 RBM34 RBM48 RCHY1 RELB RGCC RGS1 RIOK3 RIPK2 RIT1 RNF10 RNF167 RNF6 RSRC2 RTCA RUNX3 SARAF SAT1 SEC24A SEC24D SENP6 SERINC1 SERTAD2 SHC1 SHMT2
SIAH2 SIK1 SLC19A2 SLC2A1 SLC31A2 SLC33A1 SLC35B1 SLC39A6 SLC3A2 SLC7A11 SMPDL3A SNAI2 SNRK SST STAM STAP2 STC2 STK10 STK17A TAF1D TBX2 TENM3 TFF1 TNFRSF10B TPBG
TPP1 TRAM1 TRIB3 TSC22D2 UBE3B USO1 WAPL WASL WNT5A XBP1 YAP1 YIPF5 ZBTB35 ZCCHC8 ZMAT3 ZNF165 ZNF281 ZNF589

Down-regulated or lower (243):
ABHD11, ACD, ACOX2, ADA, ADAMTS1, ADH5, AGPAT5, AHCY, AKR1C3, ALDH1A1, ALDH4A1, ALDOC, ANKRD6, ANXA1, APOD, ARHGAP6, ARHGDIB, ASF1B, ASPM, ASRGL1, BARD1, BEX1, BHLHE41, BIN1, BIRC5,
BUB1, C3, CARMIL1, CASP10, CCNB2, CCR2, CD38, CD58, CDC20, CDKN2C, CEMIP, CENPF, CEP55, CETN2, CFI, CHI3L1, CHRDL1, CHST15, CLDN3, CLTA, CLU, CNPY3, COL18A1, COMMD8, CRYAB,
CSGALNACT1, CX3CR1, CXCL14, CYBA, CYBB, DDAH2, DEPP1, DHFR, DKK1, DLGAP5, DLK1, DNTT, DOK5, DPYSL2, DPYSL3, DYNC1I1, EFEMP1, EMP2, EMX2, ENG, ESR1, FABP7, FAM107A, FANCG, FAR2,
FASN, FCGBP, FERMT2, FGFR3, FHL1, FOLR1, FST, GALNT6, GFAP, GIMAP4, GINS1, GINS2, GLB1L2, GLDC, GMPR, GPRC5B, GPSM2, GTSE1, GUCY1A1, HAMP, HAUS4, HERC5, HMGB3, HMMR, HPF1,
HTRA1, IARS2, ICAM2, ID4, IDH2, IFI44, IFIT1, IL13RA2, IMPA2, ISYNA1, JUP, KANK1, KAZN, KCNJ16, KIF20A, KLHDC3, KRT19, LAMC1, LAMP5, LAPTM4B, LAT2, LDOC1, LEPR, LGALS1, LGR5,
LIG1, LILRA2, LMO2, LMO3, LSM2, LTF, LUM, LY86, MAD2L1, MAGEA3, MAGEA6, MAL, MANSC1, MAOA, MAP3K5, MARCKSL1, MCM5, MCM6, MEA1, MEF2C, MELK, MFAP5, MGP, MLF1, MMP7,
MPP1, MS4A6A, MT1E, MT1X, MUC16, MYBPC1, NEK2, NFASC, NFIB, NMI, NMU, NNMT, NPY, NQO1, NRGN, NUSAP1, OLFM4, PADI2, PBX1, PCLAF, PCP4, PDGFRA, PIMREG, PKP4, PLCB1,
PLK1, PLPPR1, POLE2, PRKCI, PRKCQ, PROM1, PRUNE2, PSIP1, PSMB8, PSME1, PSRC1, PTX3, RAB13, RAB40B, RBP1, RGS4, RHOB, RNASE1, RNASE6, RNF43, RNPS1, RPA3, RRM2, S100A8, S100A9,
SCD5, SCRG1, SDC1, SERPINA3, SERPINF1, SKP2, SLC25A14, SLC3A1, SLC5A6, SLN, SMAGP, SNRPG, SPC25, SPOCK1, SPRY1, STOML2, STXBP2, SYNM, SYT1, TACSTD2, TCEAL1, THYN1, TLR4, TMEM109, TMSB15A,
TNNT1, TPX2, TRIM28, TRIP13, TRPS1, TSPAN14, TUBB4B, TXNDC9, TYMS, TYRP1, VAMP8, VCAN, VDAC3, VTCN1, ZFP36L2, ZNF32, ZNF423, ZNF544
